Organism: Homo sapiens
Source: KEA3, L1000FWD kinase drug targets library
Content: genes that change under drugs that target the kinase (L1000)

Genes (472):
BMP6, GATA3, SPRY4, RBPMS, PIK3C2B, S100A2, STK24, PSMF1, PRKACB, CSNK1A1, STX1A, GCLC, SEPHS1, CEMIP, PDCD4, ELOVL5, F3, RAB11FIP1, CHGB, EDN3, BAG3, ADH5, FOSB, ITPR1, ABCC3,
SNX5, H3-3B, ZNF580, DCUN1D4, CYP4B1, CCND1, PLAT, CDKN2C, AKR1C2, PLCB1, FTH1, STAR, NUPR1, DYNLT3, KRT5, PECAM1, KIF1A, COL14A1, RPS11, CTSC, SAT1, OXSR1, PDZRN3, ZNF185, CDKN1B,
MMD, NEDD4L, NCALD, PCLO, RBM6, BLNK, CD59, ACTR2, IGKC, DUSP22, TGM1, ZDHHC11, CORO1A, DUSP14, RBM12, CD99, PCCA, PLXNB2, TMT1A, MYBPC1, ADGRG6, ME1, MS4A3, MMP9, VGLL4,
PPP1R3D, RCAN1, PELI1, REEP1, RGS1, CXCL1, TAC1, MMP7, DGKZ, TGIF1, HSD17B6, ITGA6, ZNF586, FILIP1L, TSEN34, FOLR1, FARP1, PSD3, IFIT1, HS2ST1, TCEAL9, HLA-DQA1, ALOX5AP, GM2A, DCTN4,
EGFR, IFT57, CFLAR, PDIA5, DNAJA1, UAP1, CCL20, EEIG1, PRAME, ELANE, SPRY2, ENO2, SFN, SCRG1, FCHSD2, IL17RB, GBP1, NRN1, CLIP2, TBL1X, SRGN, NQO2, ARMCX2, MAP1B, EYA2,
ARHGEF2, TOX, MAT2A, IL6, KRT4, TNC, DYNC1I1, TUBA4A, S100A10, MYO1D, IGHM, ISCU, HOOK2, SRF, RGS2, LYPD3, PEG3, ENTPD1, LRRC15, SSBP2, TACSTD2, JMJD6, CYFIP1, AKR1B10, HERC6,
PLBD1, CADM1, CCL8, LDHB, GNA15, LPAR1, MXRA7, SLC38A2, DDX10, SCEL, LTB, RRAS2, PLAAT4, MAN1A1, MLPH, CPB1, PEG10, HMGB2, NIBAN1, PDLIM1, CD24, CCDC28A, CD38, PWP2, CTSG,
SEC14L1, SOX4, POPDC3, PHLDA2, IGL, DKK3, FGL2, CST7, JUN, TCF7L2, UBE3C, ACAN, SLC1A4, PDP1, AKR7A2, PRR7, HERC5, DDIT3, PTX3, ABCA8, DCLK1, CCL2, ZNF83, RPS4Y1, CYP2J2,
EGR3, PCSK1, IGFBP6, HEBP2, STC2, EMP2, CCNL1, TSC22D3, RTN2, PLPP3, BGN, WDFY3, PPIF, LAMP3, TPD52, EMP1, DST, FEZ1, PRPF4, DERA, H1-10, HMOX1, CARMIL1, TLR4, AGTR1,
HNRNPA1, SEZ6L2, IGLJ3, TUBB2A, PEBP1, CSTA, COL6A3, YWHAE, AUTS2, TNFRSF17, PSIP1, IGFBP2, TPBG, ITPR2, LAPTM4B, MN1, MBP, STAM, OAS1, AQP1, VAMP1, EREG, AKR1C3, FAM3C, LIF,
NTRK2, XBP1, PLK2, HAPLN1, ARHGEF3, KRT17, EPHB2, MOBP, BAMBI, KLK10, UTP3, LMO3, CCL19, TMEM45A, YRDC, IGKV4-1, ASPN, TLK2, TSPAN5, LEFTY1, SCG5, C1R, DHX40, MAP7, SLC27A2,
CXCL8, IGHD, AOC1, FOSL1, KRT81, TNFAIP3, SACS, HSF2, TRIM2, BRD8, GFPT2, PPP1R3C, NEBL, HOXA5, RARRES2, THBS1, JADE2, IL7R, NDRG2, SON, CNN3, ACKR3, ARHGAP5, RRS1, G0S2,
C3, SPART, COL11A1, ABHD4, DUSP6, WSB2, CRIP2, NBPF10, DHRS1, CD8A, PCDH9, STC1, DUSP5, DUSP2, PLAUR, CCN1, AP2B1, BAZ1A, BCL6, CETN2, CCNG2, ST6GAL1, CHAC1, KCNMA1, TXN,
PARP2, MAPKAPK3, KLK8, SCGB1D2, TOX3, UBE2D3, ATP5F1C, TFPI2, QDPR, MXI1, ATP9A, ZNF589, IGKV3-20, SYT1, ABHD2, SERPINI1, GMDS, RAB31, TTC39A, ALDH7A1, ITGBL1, CRISPLD2, UQCRFS1, CRYAB, FAM162A,
NAA15, HNRNPD, DEGS1, RAB9A, MIR22HG, ECI1, BEX1, MPZL2, GSTT1, ADA, NUDT4, EGR2, CDC42, PRTN3, LGR5, SNCA, AKR1C1, KIZ, STAU1, EZH1, ENPP2, CTSZ, HERPUD1, SERPINE1, SPARCL1,
IFI44L, BASP1, JUNB, GADD45B, CKAP4, TFDP2, HSPA8, SLC5A3, GEM, CD69, TIPARP, GAS6, ZBTB10, CNOT2, SLC7A7, IL33, HBB, PLK1, PBX3, FCGBP, FABP7, TCN1, CARHSP1, ORC1, HYOU1,
WDR7, ENC1, C3AR1, LTF, PTGDS, CPE, FBLN1, AZU1, EAPP, EGR4, JCHAIN, SLC75A1, PFN2, HNRNPDL, ID2, ADORA2B, SCGB2A1, KLK11, OGT, AHR, ZBTB35, SPAG4, HBEGF, PRKD1, SCGB2A2,
DKK1, SCD, ICA1, BMP7, MTHFD2, NTS, HOXC6, SERPINF1, DDIT4, IDH1, DMBT1, RPL38, EGFL6, DMXL2, BDNF, USP6NL, PPM1D, CLU, MAFF, OLFM1, SLC16A3, DIP2C, IER3, MSLN, CHI3L1,
CYP1B1, CDCP1, RGS4, NAV3, TPST2, H2AZ2, IMPA2, DLK1, ARHGEF40, NR4A3, COL8A2, TFF1, PIP, TPD52L1, IGLV3-19, PSPH, CD40, SNX10, HSD11B1, MOAP1, IFIT3, BIN1

Set: ABL1.FGFR1.FGFR2.FGFR3.FGFR4.FLT3.KDR.KIT.LCK.LYN.PDGFRA.RET.SRC.TEK LJP002 HS578T 6H:BRD-K44227013-001-01-5:10
